Gene set: GSE77108 5 V 7 SAHA HUMAN
Species: Homo sapiens
Database: Enrichr library RummaGEO DrugPerturbations 2025
Study: GSE77108
Set type: genes differentially expressed after treatment with a drug or compound
Resource: https://rummageo.com/

Up-regulated or higher (319):
ABAT, ABCB1, ABLIM3, ACSL1, ADAMTS15, ADGRL1, ADRB2, AKR1B1, ALDH1A3, ANK3, ANKRD33B, ANTXR1, APBA1, AQP7B, ARG2, ARHGAP26, ARHGAP35, ARMC9, ARMH4, ASIC1, ATP2A3, ATP6V0A1, ATP6V1G2, ATP7B, B4GALNT1,
B4GALT1, BACE1, BAIAP2L1, BCL6, BDNF, BEX2, BICC1, BMP2, BNC1, BRSK2, C11orf71, C12orf75, C17orf107, C1orf21, C1orf226, C3, CA12, CACNA1B, CADM3, CALCOCO1, CARMIL1, CBX6, CCBE1, CCNB3, CD22,
CD9, CDC42EP3, CDH11, CDKN2B, CDO1, CDON, CDYL, CELSR3, CFH, CHORDC1, CHST6, CLCN4, CLDN1, CLMN, CNKSR3, CNN3, COL4A5, COL4A6, CORIN, CPA4, CRYL1, CSRP2, CYFIP2, CYP2U1, DHRS13,
DIP2C, DKK3, DLX4, DNAJC1, DNAJC15, DNM3, DRC10, DTX4, DUSP5, DUSP9, EDA, EID3, EIF2AK4, ENDOD1, ENO2, EPAS1, EPOP, ERAP2, EXOC6B, EXT1, EZR, FAM167A, FANK1, FARP2, FBH1,
FBN2, FBXL16, FRAS1, FYCO1, GALNT10, GALNT17, GDF11, GGCX, GJA3, GLI2, GLIPR2, GMPR, GPAT3, GPC4, GPHN, GPRC5A, GPX3, GRB14, GSDMB, GSTM4, H1-0, HDAC3, HEBP1, HEG1, HIVEP2,
HPCAL4, HRH2, HS6ST2, IFI30, IFT20, IGF1R, IGF2R, IGFBP3, IGSF3, IGSF9, IL17RD, IMPA2, INSR, IRS1, ISCA2, ITM2A, ITM2C, JAG1, JAK1, KCNK13, KCNN3, KIAA0319, KLF4, KLF9, KREMEN1,
LAMB3, LAPTM5, LAYN, LIPG, LMO7, LMOD1, LPCAT3, LYSMD4, MAGED4, MAGEL2, MANBA, MAP7D3, MAPK15, MAPRE3, MARCHF3, MEST, METTL27, MICA, MICB, MLF1, MNX1, MOB3B, MPC2, MRAS, MTARC2,
MYCBPAP, MYO5B, MYOD1, MYOZ2, MYRIP, NALF1, NANOS1, NATD1, NBPF3, NDN, NDRG1, NDRG4, NEDD9, NEO1, NFE2L3, NKAPL, NKD2, NLGN4X, NOS1AP, NOTCH2, NOTCH2NLR, NOTCH3, NPC1, NPTN, NRG1,
NRG2, NRIP3, NSG1, NTF3, NUAK1, NXPH3, OAZ2, OLFM1, ORMDL3, PAPPA, PAPSS2, PAQR5, PCDH7, PCYOX1L, PDE1C, PDE4DIP, PEX5, PGAM2, PGPEP1, PHF21B, PHLDA1, PIR, PITPNA, PITRM1, PKP2,
PLAT, PLEKHA7, PLEKHH2, PLK2, PM20D1, PMM1, PODXL, POGLUT2, PPM1J, PRELP, PRG2, PRSS23, PTGER4, PTK2B, PTPN3, PTPRH, PTPRU, PTRH1, PTX3, RAB11FIP1, RAB6B, RADIL, RAET1G, RAI2, RECK,
RGPD1, RGS9BP, ROPN1L, RORB, RRAS2, RRP8, S1PR3, SATB2, SCD5, SCML1, SEMA4F, SERPINE2, SFRP1, SGK1, SH3KBP1, SLC16A2, SLC1A1, SLC38A1, SLC40A1, SLC6A15, SLIT2, SLIT3, SMIM29, SORBS1, SORT1,
SPOCK1, SRXN1, SSBP2, ST18, SUSD3, SYNGR1, TANC1, TBX3, TCF20, TENT5B, TGFB2, THBS2, TIMP2, TJP2, TLN2, TLX1, TM2D2, TMEM106C, TMEM108, TMEM35A, TMEM38A, TMEM86A, TNNI3, TNS1, TOM1L1,
TPD52L1, TPST1, TRIM35, TRNP1, TSPYL4, TTLL10, TUB, TXNIP, ULBP1, UNC5B, VAT1L, VCAN, VCL, VDR, YLPM1, ZDHHC3, ZNF185, ZNF558, ZNFX1

Down-regulated or lower (407):
ABCA6, ABCA9, ACSS1, ADA2, ADAMTS18, ADGRF5, ADI1, AFAP1L1, AFG1L, AGAP9, AKR1C1, AKR1C2, ALPK3, ANAPC7, ANKRD10, ANKRD44, ANXA3, APCDD1L, APLN, APOD, APOL1, APOL6, ARHGAP25, ARHGAP27, ARHGAP31,
ARID1B, ARL2BP, ARSD, ATAD5, ATF5, AURKA, AVEN, BCL2L13, BCL6B, BDKRB2, BIRC5, BLOC1S2, BMX, BNC2, BORCS7, BRCA1, BRD8, BRD9, BRPF3, C1orf54, C1QTNF5, CASP10, CBLN2, CCDC71L, CCDC80,
CCL2, CCNA1, CCNA2, CCNB1, CCND1, CD109, CD34, CD93, CDC25A, CDC45, CDC6, CDCA8, CDK2AP1, CENPH, CENPN, CENPO, CENPU, CFLAR, CHAF1A, CHD3, CHST15, CIP2A, CISD2, CKAP2L, CKS1B,
CLEC14A, CLEC1A, CLSPN, CNRIP1, CNTNAP3, COL1A2, COLEC12, CPSF6, CRACDL, CRISPLD1, CRYBG1, CTBP2, CTHRC1, CTPS2, CTSC, CTSK, CUBN, CXCL12, CXCR4, CYTH2, CYTL1, CYYR1, CZIB, DCAF12L1, DDIAS,
DDX11, DDX3Y, DEPP1, DHRS9, DHX34, DIPK2A, DIPK2B, DLL4, DMTN, DNAJC9, DOCK10, DPYSL3, DTL, DUSP3, DYSF, EFNA1, EFNB2, EIF1AY, EIF4G2, EIF5, ELMO1, EMCN, EMILIN1, EPC1, EPHA4,
EXO1, FABP4, FABP5, FAM110D, FAM124B, FAM187A, FANCD2, FANCI, FAR2, FBXL13, FBXO32, FEN1, FERMT3, FMNL3, FOXM1, FREM3, FRMD4A, FRMD5, FUCA2, FUS, GABPB1, GASK1B, GDF6, GDF7, GFRA1,
GIMAP2, GIMAP6, GIMAP7, GIMAP8, GINS2, GJA4, GJA5, GNA14, GNE, GNG11, GPATCH4, GPR146, GRAPL, GRIK5, GSTM1, GTF2I, GTF3C6, GZMA, H2AZ1, HAPLN1, HAUS8, HCLS1, HDGFL3, HIP1, HJURP,
HMGN2, HNRNPAB, HOXB3, HSD3B7, HTR1B, IFI16, INO80, INO80C, INPP5D, IQGAP3, ITPKB, JADE2, JCAD, KCNH8, KCTD7, KDM5D, KIF11, KIF15, KIF18B, KIF20A, KLHL6, KLRG1, KRABD2, LAMC2, LAP3,
LCK, LDB2, LMNB1, LMO2, LRRC17, LRRC43, MAB21L2, MAFF, MALL, MAMDC2, MANF, MAST4, MCM10, MCM4, MCM7, MCM9, MELK, METTL3, MGP, MINDY4, MKI67, MLIP, MLKL, MLLT11, MMP1,
MMP10, MOV10L1, MPDU1, MPP4, MSL1, MSL3, MTHFD1L, MTHFD2, MTSS1, MYBL2, MYLK, MYO15B, MYO1B, MYO5C, MYOF, N4BP3, NCAPD3, NCAPH, NDUFAF1, NFKB1, NHSL2, NIPAL2, NMI, NNMT, NOD1,
NOMO3, NOTCH4, NRDE2, NRP1, NRROS, NSMAF, NUDT15, NUF2, NUP85, OAS2, OR2A7, OSBPL10, PALD1, PARP12, PARP15, PARP4, PARVA, PCDHGB5, PCNA, PDCD1LG2, PDCL3, PECAM1, PHACTR1, PIK3C2B, PKD1L1,
PLA2G4C, PLCB2, PLXNA4, PMCH, PPCS, PPP1R16B, PPP2R3C, PRC1, PRMT2, PRXL2C, PTCHD4, PTGIS, PTGS1, PTPN2, PTPN9, RAB15, RACGAP1, RAD51, RAD54L, RAMP2, RASGRF2, RASGRP3, RASSF2, RBM23, RBM5,
RCBTB2, RCC1L, RCC2, RELN, RHOJ, RIPK1, RNF212, ROBO1, RPL9, RPS4Y1, RRM2, RRS1, SAMD9L, SELENOP, SEMA3A, SEMA3G, SERPINH1, SERTAD4, SETMAR, SFXN5, SKA3, SLBP, SLC16A4, SLC25A13, SLC38A5,
SLCO2A1, SLCO2B1, SMAD1, SMIM10L1, SPAG5, SPAG7, SPATA18, SPATA22, SPSB1, SPTBN5, SRSF7, STAP2, STIL, STK32B, SUSD5, SVIL, TACSTD2, TCHP, TENM3, TFRC, TGFB3, TGFBRAP1, TIMELESS, TLCD3A, TLR3,
TM4SF18, TMCC3, TMEM217, TMEM254, TMEM62, TMPRSS4, TNFRSF10A, TNFRSF10D, TNFSF4, TOR1A, TOX, TP53, TP53I3, TRANK1, TRIM22, TRIM5, TRIP13, TRNAU1AP, TRPV2, TSPAN18, TUBA1B, TUBGCP3, TXNDC15, TYMS, UHRF1,
UNC79, USHBP1, USP18, USP9Y, UTY, UVRAG, UVSSA, VAMP8, VASH1, VEPH1, VPS33A, VPS35L, VPS52, VRK2, WEE1, WIPF1, WNT9A, XBP1, XG, XRCC2, ZBTB2, ZDHHC4, ZFHX4, ZFY, ZIC1,
ZIC4, ZNF367, ZNF521, ZNF532, ZNF618, ZNF846, ZWINT
